Organism: Homo sapiens
Source: Enrichr library LINCS L1000 Chem Pert Consensus Sigs
Set type: genes differentially expressed after treatment with a drug or compound
Resource: https://maayanlab.cloud/sigcom-lincs/#/Download

Up-regulated or higher (247):
ABCA2, ABCA3, ABCG1, ABL1, ADCY1, ADGRE5, ADIRF, ADM, ADO, AHNAK, AKR1C3, AMOTL2, ANKRD11, AOC1, APOLD1, AREG, ARG2, ARHGEF2, ARID5B, ATF4, AUTS2, AVPI1, AXL, BASP1, BCL2L1,
BCL2L2, BDNF, BNIP3, BTG1, CA12, CA2, CA9, CADM1, CBS, CCN2, CDC42EP3, CDCA4, CDK18, CDKN1A, CEBPB, CEBPD, CEBPG, CFD, CHAC1, CHIC2, CIRBP, CKB, COBL, COXFA4L2, CRKL,
CSNK1E, CTBP2, CTSE, CUX1, CYP4B1, DDIT4, DIXDC1, DKK1, DKK3, DRAM1, DST, EDEM1, EEF1A2, EGLN3, EIF1AY, ENO2, EPHA2, ETV5, F3, FBP1, FBXL5, FGF2, FGFR3, FKBP4, FLNB,
FLRT3, FOLR1, FOSL1, FOXF2, FOXJ3, FYN, FZD2, GADD45A, GADD45B, GGT1, GPC4, GSDME, GYS1, HBEGF, HERPUD1, HILPDA, HMOX1, HS3ST3A1, HSPA5, HYOU1, ID1, IER3, IER5, IGFBP2, ITGA3,
ITGA6, ITPR1, JOSD1, KBTBD11, KCNJ16, KDM5D, KLF10, KRT18, LAMP3, LARP6, LDHB, LGALS3BP, LIMCH1, LONP1, LOX, LPCAT1, MAFF, MALT1, MAP2K1, MAPK1IP1L, MCL1, MET, MICAL2, MID1IP1, MKNK2,
MME, MSLN, MSMB, MT1M, MTCL1, MYBL1, MYC, MYH9, MZT2A, NCOR2, NDNF, NDRG1, NEDD9, NFE2L1, NFIL3, NKX2-1, NOL3, NRN1, NRXN3, NXN, OGFRL1, OPN3, OXTR, P3H2, P4HB,
PCK2, PCLO, PDAP1, PDE4D, PDIA3, PDLIM2, PER1, PER2, PFKFB3, PFKP, PHLDA1, PLLP, PLXNA2, PLXNB2, PMM1, POGK, POPDC3, PPP1R3C, PRF1, PRKACA, PRNP, PSAP, PTGS2, PXN, RAB3B,
RETREG1, RFTN1, RGCC, RNF128, RPS4Y1, RPS6KA2, RRAS2, SCGB1A1, SDF2L1, SEL1L3, SEMA5A, SERPINA1, SERTAD2, SESN1, SFTPA2, SFTPB, SFTPD, SGK1, SIK1, SIRPA, SLC16A3, SLC1A5, SLC25A6, SLC2A1, SLC2A3,
SLC38A1, SLC4A4, SLC6A14, SLC6A8, SLC7A1, SLC7A11, SLC7A5, SMAGP, SMURF2, SNX10, SPATA20, SPRED2, STC1, STC2, TFF1, TFF3, TFPI2, TGFA, TICAM1, TIPARP, TLE5, TMEM243, TNFRSF10B, TNNC1, TNS3,
TOMM20, TOR4A, TRAM2, TRIB3, TSC22D3, TSPAN1, TUBB6, TXNIP, UPP1, VEGFA, VLDLR, VPS37B, WEE1, WFDC1, WIF1, WIPF2, XBP1, ZBTB16, ZBTB38, ZDHHC7, ZMAT3, ZNF395

Down-regulated or lower (246):
AADAC, ABCB4, ACSL3, ADA, AEBP1, AGT, AKR1B10, AMBP, ANKRD10, APCS, APOA1, APOC3, APOH, ASPN, AURKA, BAZ1A, BCHE, BMI1, BPGM, BRD8, C1QTNF3, C1S, C7, CCL2, CCL20,
CCNB1, CD200, CD69, CDC20, CDC25B, CDK1, CDKN3, CDO1, CEMIP2, CFB, CFH, CFHR2, CFI, CHI3L1, CHI3L2, CHRDL1, CILP, CKS2, CLEC2B, CLU, COL14A1, COL16A1, COL1A2, COL3A1, COL5A2,
COLEC11, COMMD3, COMMD8, COMP, CTSA, CTSK, CTSV, CXCL1, CXCL13, CXCL3, CXCL5, CYP3A4, CYP51A1, DBF4, DCN, DDX39A, DHCR24, DHCR7, DLGAP5, DLK1, DNAJC12, DPH2, EGR1, EGR3, ERG28,
EZH2, F12, F13A1, F2RL1, FABP5, FAM3C, FAP, FASTKD1, FDFT1, FDPS, FGL1, FMOD, FOS, GAS1, GATM, GBP1, GC, GEM, GLS, GNPDA1, GOLT1B, GPNMB, GPR88, GUCY1A1, GUCY1B1,
HDAC2, HES1, HIGD1A, HMGCR, HMGCS1, HMMR, HP, HSD11B1, HSPA1A, HSPA6, HSPH1, HTATIP2, ICAM3, IDI1, IFI30, IFT20, IGF1, IL1R1, IL1RN, IL33, INSIG1, INTS8, IQGAP2, KDELR3, KLK10,
KLK8, KRT19, KRT23, LACTB2, LAMP5, LBP, LBR, LCN2, LEF1, LEPR, LIMS1, LPAR6, LPIN1, LRRC17, LUM, LXN, LY6D, LYPD1, LYRM1, MAB21L2, MAD2L1, MAF, MAFB, MAGEA12, MAGEA3,
MAGEA6, MAN1A1, MAP3K5, MEIS1, MEIS2, MFAP4, MGP, MMD, MMP7, MPP1, MSMO1, MTUS1, MXRA5, MYB, NAB1, NDN, NEU1, NMI, NPC1, NPC2, NUSAP1, NXT2, OAT, PBK, PCOLCE,
PDGFRL, PHYH, PI3, PIK3R4, PKIA, PLA2G2A, PLTP, PLXNC1, PNP, POLE2, PRKAR2B, PSMB3, PSMD10, PSMG1, PTTG1, QPRT, RBP1, RBP4, RESF1, RGS2, RHOBTB3, RUBCNL, S100A2, S100A7, S100A8,
S100A9, SC5D, SCD, SCML1, SDCBP, SEC23IP, SEC24A, SERPINA3, SERPINA5, SERPINC1, SERPINE2, SERPINF1, SFRP4, SKP1, SLC12A2, SLC25A13, SOX4, SPON1, SPON2, SQLE, SQSTM1, SRP54, SST, STK3, SULT2A1,
SUZ12, TCF4, TDO2, TEX10, TFRC, THBS2, TKTL1, TM4SF1, TM4SF4, TMEM100, TMOD1, TNC, TPSAB1, TPSB2, UGDH, UGT2B28, UGT2B4, UTP18, VCAM1, VRK1, VTCN1

Gene set: Purpurogallin
